GSE130401 1 V 0 TRAMETINIB HUMAN
Homo sapiens, Enrichr library RummaGEO DrugPerturbations 2025

Study: GSE130401
Set type: genes differentially expressed after treatment with a drug or compound
Resource: https://rummageo.com/

Up-regulated or higher (416):
GABBR1 ANKS1B KRT8 AP5S1 TMX4 MSX2 BMAL1 GREM1 DYNC1H1 PGAP3 SYDE2 CHST15 TMPRSS7 MICAL2 FASTKD5 FRAS1 EXOC6B ORAI3 STMN2 TRIM55 TET3 TENM3 TMEM80 GSE1 KIF13A
MEF2C ANKEF1 EZHIP APBA1 CAVIN1 SNTG1 FOXC1 S1PR3 POLH CFAP57 DCAF12 PCDH9 COL9A3 SMIM29 SAGE1 MAP3K5 SAYSD1 NTN3 NR6A1 KMT2A AKR1C2 CARMIL1 JARID2 JUN LURAP1L
STPG4 EBF4 VGLL3 NDOR1 KCNMA1 LDLRAD4 TSC1 APTX SRGAP1 FAM133A RRAGA CRYGC TMEM169 NFX1 SH3KBP1 ZNF318 HHIP SLC41A2 TMEM200A ADAMTSL1 RHBDF1 UNC5CL AFF2 DDRGK1 AMIGO2
ASXL3 LRP1B PCDHB12 HGSNAT SLC39A7 ZNF618 ZNF343 RNF213 TTC12 C1QTNF1 C4B_2 MAGI2 SOX4 FMN1 TZMP1 CPA4 HSFX2 MAGEC2 BOLA2B SPTBN1 ZKSCAN2 ABHD2 BTG2 TCF19 INPP4B
C1QTNF2 ZNF846 COL6A3 PANK2 AK5 MKKS SLC35G2 CDH6 ZNF722 CAVIN2 OCIAD2 CYP26C1 ABCB1 TBC1D20 TMEM14B SIPA1L2 RIC1 POTEH RASSF2 CRIM1 C6orf62 GRK5 TULP4 CDKAL1 PODXL
SERPINB1 SLC38A4 SPOCK3 FAM111A ERAP1 SPARC BEX2 MMP12 ZNF844 PRKCSH GLMP CCDC40 RBCK1 RCL1 PTPRQ CLU RGL3 LRRTM1 TAS2R4 NRP1 KCTD16 PPDPF LMF2 MAVS CADM2
IRF2BP2 GATA3 TFEC THY1 SH3BP4 KCTD7 ZBTB5 E2F3 GABRG1 PCDH15 C14orf132 TBX20 CD59 PTPRA UBE2R2 ABCF1 TMEM198 PCDHB9 KCNAB1 RUNX1 ZNF575 AMOT DIRAS2 BAG1 TAF8
SORL1 SEL1L3 NUAK2 ERLN TLE3 HUWE1 TMSB4X FSTL1 ERICH3 TSPAN16 SPOCK2 OLFML3 LRRC4C TRIM38 HMGN2 SNN E2F8 RANBP9 ACVR1 FKBP1A ITPRIPL2 MAPK14 PCDHB15 PHACTR4 PALLD
H4C15 BRINP3 TMEM230 ERMP1 IKBKB MFF TNRC18 IFIT2 INSM2 CA1 ABLIM1 ATRN DBNDD2 MAPT GPRC5A DTX3L COL3A1 TOMM5 MYO1D PDGFC KDM6A EGFR KALRN CDPF1 ANKRD30A
ANKRD33B CBY3 MCUR1 DCP1B TRPM3 OR4F21 HOXA5 CDS2 MARCHF8 RUNDC3A PLPP6 SIRPA ARHGAP24 TOX SOX12 VAMP3 HINT2 PPARG DIO2 RIPK1 PTGER1 HEATR5A SCGN NREP NFYA
TRERF1 KIAA0319 DCAF1 SLC6A2 SIX3 SEMA6A AHNAK RAI2 SPEF2 AHNAK2 ALDH5A1 ARHGAP36 TRIB1 IL13RA1 PARD3B TP53AIP1 ERC1 LTBP1 C11orf96 FREM2 MFSD11 PPP2R2B KRT18 NIBAN1 MYLIP
MOXD1 CUL7 CDH18 DMAC1 PCED1A PEX39 ABHD4 FHIP1A ZNF552 SERINC5 RYR2 COL11A1 RRP36 BRD8 GALNT6 MPG TCTA FBXL16 VIPR2 PCDHB11 RELL2 KIF4B MFSD6 HDAC10 DAPK1
TEX2 PROX1 TEAD3 SLC23A1 DIDO1 MAPK11 TMEM176A SLC8A1 ZFPM1 C6orf89 VWA7 FN1 KDM4C SIRPB2 TESPA1 PEX12 C6orf47 POSTN ERBB4 SLC25A51 PTHLH PLEKHA2 RHOB SIN3A MELK
ATP11A JAG1 CACNG4 OBSCN MBD5 METAP1 HERC1 SPATS2L FDXR DNAJB2 CYP2A7 MTARC1 APH1B GAP43 GATA2 NCAM1 BNC2 DCN LMNB2 DISP1 CHRM3 MED20 AJM1 GRM8 S100A10
ABCG1 LAMA5 KRABD2 EPHA5 OPTN BRD2 KLF14 EDDM13 AKR1C1 GTPBP2 PTPRD BTN3A1 SEMA3C EFCAB6 CNKSR3 GREB1L LYST PCDH10 SNPH IMPG2 PPIL1 JAK1 PARP4 EPAS1 AKR1C3
SLC35D1 PCNA NR2F1 ATOSB C1QTNF9 ICA1 TRIOBP RBPMS OLFM3 TMEM196 TIRAP POTEM LRRC53 TMT1A CLTA PTPN14 AREG NPIPB9 TTF2 ZNF827 GBA2 SH3BP5 FRMD4A TRIM3 FABP4
STK36 LAMC1 MATN2 GPR158 PCDHAC1 FRY SLC4A8 KIF24 ADAMTS19 ZNF677 ZNF521 PGAM2 ST6GAL2 SYT17 CFAP44 UNC13B

Down-regulated or lower (592):
PLPPR5, ELAVL3, MARCHF11, ALKBH1, CORIN, PACC1, DHX35, MSX1, SEMA5B, INAFM2, TRIO, KDM1A, FBXO34, DBH, ETV4, EPHB2, SFXN3, SRGAP2, JAM3, DKC1, DRAXIN, EIF2S1, ACOT9, PRRX2, E2F5,
ALK, LRFN5, FAM124A, BST2, MINAR1, CHODL, SERPINE2, TNFRSF8, COL14A1, ARHGEF9, CCNY, CNIH3, CCDC136, C1orf54, CRABP2, VWF, LINGO1, ANKRD37, FDX1, AHCYL1, PELI2, PLXNA2, RGS16, C3orf70, SHC3,
SLC9B2, TRIB2, CACNG7, FAM89A, CD163L1, TMEM108, SHQ1, MED30, MOGAT2, ELMO1, WNT5B, GARS1, ST3GAL6, YPEL4, CPOX, ARF4, PRSS12, SRR, POLR1B, PLSCR1, PSEN1, KLK1, ARF6, CORO1C, DCAF4,
RTL1, YTHDF2, CD9, SYT4, NKAIN4, OR10AC1, ZNF541, RPS6KL1, GRID1, MAB21L2, CHST8, DNAH10, COL8A2, CENPH, SPRED1, SLC12A8, RORA, SEC24D, RASA3, HOOK2, SPTSSA, IFFO2, PLCG2, STAC, GDF6,
FARP1, EMILIN3, FGFR1, DUSP6, ATP6V1C2, CXCR4, TADA1, FAM222A, PAQR8, EPHA8, CMTM8, GTF2E2, MBL2, IDS, PDIA5, CRLF1, YBX3, TMEM273, EXOSC2, GPC4, TNS1, RHOU, ANK2, KIAA1549L, CDHR4,
SIX1, GRPEL1, KIF1A, TIMM23B, MRPL30, TAFA5, TSPAN5, PCED1B, SEC61G, EBF1, SEPTIN5, PRKAA2, SLC7A3, CCNE1, PITRM1, LNP1, LPAR3, TENM4, ISCA2, SLIRP, SUSD3, STARD8, AURKA, GREB1, PLAC9,
WWC1, ADA2, PLCB2, PDIA6, CHD1L, POLR2D, RASGRF2, ADCYAP1R1, PDGFRB, LSG1, MRPS35, DNAJA2, PRRT4, DTX4, NRIP3, IFT43, FAM234B, ACSM4, SLC7A1, ERMN, CTRB1, VEGFD, UBE2E2, MED6, TNNI1,
ZIC1, LDHA, KIF17, ADCY7, TP53I11, SDC2, ARSJ, KIF26A, AOPEP, AREL1, ADH5, OAF, GALC, TDP1, VASH1, RIOX1, FAM43B, BFSP1, VEGFC, ISL1, KDELR2, CHRNA3, PMS2, RAB29, CTHRC1,
PHYHIPL, SINHCAF, SHOX2, PALMD, SPRED2, ALDH6A1, COL9A1, MAFF, TBCEL-TECTA, MTHFD2, USP3, HMCN2, OPRD1, CBLN2, KLRG2, TMED8, ALDOC, SPRY2, P4HA2, MTHFD1, RIT2, NXN, WDR33, MAP3K1, DNAAF3,
TMEM229A, SCG2, PROSER2, MAPK1IP1L, NHSL2, CDX1, ALPL, PALD1, TNNI3, ASS1, GNPNAT1, SSTR1, SIRAL2, PRDM8, CDKN2A, ABHD17B, MPZ, NUMB, ATF4, ADAM11, ARG2, SIGLEC7, BIN1, NRN1, XIRP2,
SOCS4, ADTRP, ARHGAP9, OPN1SW, APLF, TSPAN18, KCNK1, SLC35F1, GATA4, TMEM119, DMAC2L, EFNB2, CAPN6, CRACR2A, ARK2C, EXD2, CYP27C1, LYSMD2, RDH11, LGI2, TDRKH, SYT2, S1PR2, MRAS, CCDC149,
DAPK2, FBXW11, STAC2, ETV5, PLEKHA4, RSAD1, ATP1B3, LSM6, MMAB, VHL, AP1S3, FRAT2, SLCO5A1, CITED4, PYDC1, SORD, PLXNA4, COL16A1, PPP3R1, TMEM64, ZNF423, DUSP28, EXOC3L1, MTFR1, KIF21B,
GNB1L, RET, RFLNA, AK4, FAM20C, FRZB, PAFAH1B2, DGKG, TEX19, LZTS1, BMP8B, SSH2, XPNPEP1, DUSP7, OLFM1, SLC25A33, ATRNL1, MAP6D1, EGR1, BLOC1S4, NEDD4L, BRSK2, EDN3, RNF144A, MAX,
RTN1, SMCO4, FABP6, MAP1LC3BP1, SLC16A10, CEBPB, PTP4A3, LONRF2, COL18A1, CCT4, NUAK1, C19orf85, PLXND1, ARHGAP6, NGB, PDGFRA, BNIP3, ABI3, FOLR3, TTC39A, SGPP1, ARHGAP19, TTL, MICOS10-NBL1, EEF1AKMT4,
DIMT1, HAP1, PHLDA1, SVEP1, MYLK, C2orf72, TWIST1, STRADB, DYDC2, PIGH, MYCBP2, RUNX3, PRDM12, PNOC, PFDN2, DLGAP2, SEC23A, BZW2, NKX3-1, CHAC2, GALNT17, WT1, DUSP4, PDIA2, ADAMTS4,
TFAP2B, CITED1, ARHGEF4, NDRG1, EEF2K, BEGAIN, ZIC4, CHCHD10, WASF3, ARMH4, TSPAN13, NPDC1, SNX6, UQCRFS1, WDR86, ATP8B3, COPZ2, TXNL4A, UNC5C, CLYBL, CCDC88C, RIMS4, CDK5RAP1, ACTL6B, HOXD13,
SPRY4, SHISA7, ACTL8, LYPLA1, LRRC4, ST3GAL1, FAM167A, CNIH1, NSG1, THBS4, PRRX1, UPK1A, CDH19, CDH24, RHBDL3, CD24, OLFML2B, COQ5, BACH2, HSPA12A, S100A4, SNX25, FECH, SETD3, RHAG,
DES, IGDCC3, NFE2, PAQR5, KANK4, SLC2A10, CABP1, ARHGAP22, ZNF367, CCT2, SERPINF1, BEND4, SLC18A2, LMO4, RIPPLY2, PNLDC1, CNKSR3, DEPTOR, ABRACL, TAC4, HSD17B6, SFXN1, H1-0, SLC39A14, ERH,
DCAF5, FAM78A, PCDHA6, TMEM200C, ITPRIP, EYA2, KCNS3, FBXO36, ANKRD27, VGLL4, STPG1, ACTN1, IGFBPL1, GAGE1, CPAMD8, DNAAF2, CDON, PSMA6, CACNA1G, ASNS, PPP2CB, BASP1, PRSS23, SPECC1, PTPRE,
FAM163A, DOC2B, IL4R, RNF130, GPR27, SLCO3A1, INAVA, IPPK, ADAMTS2, GFPT2, HEY1, VEGFA, FGF8, OTOS, EXOSC7, CYTL1, TEX14, DCAF8L2, PDE6B, PFKFB3, LRRC32, ST8SIA2, HCN1, LIN52, RPS29,
DHTKD1, SLC39A9, ITGA9, CDCA7L, EPB41L4B, CHPT1, TRNP1, RTN4IP1, DNAH14, GAGE12G, SH3PXD2A, ADAMTS1, NEK9, WLS, NTRK3, LPAR1, INA, IL17D, NFXL1, NPY, FAM162A, ADPGK, PFDN4, NPC1L1, GYG1,
ZNF410, CIAO1, NBAS, NEIL2, SLC33A2, SLCO4A1, MOGAT3, RAB4A, ASB13, RNASEH1, FAM216A, SNTB1, PNO1, GRAMD4, MMP17, CATSPER1, MYCN, SCD5, RBM20, CBARP, MEAF6, CTPS1, PTGER2, PINX1, DLST,
SYN2, FGF13, PGF, SAP30, NPTX2, DLL3, SNCG, AHSA1, SPHK1, IARS1, RTN4R, FOXF1, RFLNB, ADAM12, CGNL1, PSAT1, ADCY1, PLA2G3, RXFP4, EIF2B2, ANGEL1, VAX2, UBE2G1, E2F6, SEMA3F,
ARHGAP26, IGDCC4, HAND1, C9orf153, SVIL, NFKBIA, UBE2E1, MZT1, PCSK6, COLGALT2, ATP5F1A, BRI3BP, VDAC1, SAV1, FBN3, GNG2, PTMA
